Ipf Lung-Associated Normal Peripheral GSE102751 1
Homo sapiens, Enrichr library RNAseq Automatic GEO Signatures Human

Study: GSE102751
Set type: genes differentially expressed between conditions of a GEO RNA-seq study

Up-regulated or higher (250):
ABHD13, ABRAXAS1, AC008746.5, AC016577.1, AC024560.3, AC068279.3, ADD2, ADGRA3, AEBP1, AGER, AGO2, AGPAT5, AIRE, AK5, AKAP19, ALG10, ALG10B, AMN, ANKRD36BP2, ANXA9, AP5M1, ARHGAP5, ARL10, ARL5B, ATXN7L3B,
BBIP1, BET1, BNIP3, C1orf74, C21orf140, C2orf68, C5orf24, C8orf44, C8orf44-SGK3, CACHD1, CASP10, CBLL1, CBR4, CCDC39, CETP, CGGBP1, CH507-236L23.2, CH507-338C24.2, CHRNB2, CIBAR1, COA5, COX11, CPSF6, CRIP2, CRTC1,
CTC-325H20.7, CTD-2245F17.3, CTD-2666L21.1, CTDSP2, DCHS1, DDTP1, DEPDC7, DNTT, DPYSL4, DSTNP1, E2F5, EDEM3, EPPK1, F2RL1, FAM117B, FAM153B, FAM216A, FBXL3, FBXO22, FBXO25, FBXO48, FITM2, FTCD, FUBP1, GNG7,
GP5, GPC2, GPM6B, GRPEL2, GTF2H2, GTF2H2C, HEMK2, HOXA10, HOXA9, IFT38, IGF1R, IGIP, IL6R, JRK, KCNIP4, KDM4E, KHDC4, KIAA1143, KIT, KLHL36, LDLRAD2, LEAP2, LEPROTL1, LINC02693, LRP6,
LRRN3, LUC7L3, LYRM7, MAML2, MAP3K1, MASP2, MDS2, MED28, MINDY1, MITD1, MMP11, MMP28, MOSMO, MPL, MRPL42, MRPL50, MRPS14, MRPS25, MRPS30, NAPEPLD, NEFLP1, NOG, NOL4L, NOSIP, NUAK2,
NUP43, OR1X5P, OSTCP1, PAG1, PAQR8, PDIK1L, PDK1, PFN1P2, PHF6, PKMP3, PLAG1, PMEL, PNMA3, POU1F1, PPIAL4G, PREPL, PRKCA, PRKG2, PRP4K, PRPF38A, PRY2, RBM12B, RBM43, RCAN3, RIMBP3,
RIMKLBP2, RIMOC1, RNPC3, RP11-22B10.3, RP11-311H10.7, RP11-327P2.7, RP11-423H2.1, RP11-511P7.4, RP11-690I21.3, RP5-908D6.1, RPAP3, RPRD1A, RPSAP46, SCO1, SDR42E1, SEMA4G, SLC13A4, SLC16A4, SLC35G1, SLC46A3, SLC9A3, SMAD9, SMARCA1, SNAPC3, SNED1,
SORCS3, SOX12, SPATA9, SPDYE6, SPIN3, SS18L1, SSBP2, STARD5, SULT1B1, SYNJ2BP, TARDBP, TAS2R3, TAS2R4, TCEA3, TESMIN, TLCD4-RWDD3, TMEM106B, TMEM123, TMEM177, TMEM263, TMPO, TNFRSF10A, TP53RK, TRAPPC6B, TRIM5,
TSLIG2, TSPAN18, TTC14, TTC3P1, YAE1, YIPF4, YJEFN3, ZBED5, ZBTB18, ZFC3H1, ZFP14, ZFP3, ZIK1, ZNF12, ZNF134, ZNF14, ZNF175, ZNF226, ZNF234, ZNF24, ZNF256, ZNF260, ZNF283, ZNF285, ZNF354C,
ZNF391, ZNF397, ZNF416, ZNF417, ZNF439, ZNF440, ZNF491, ZNF518B, ZNF529, ZNF540, ZNF546, ZNF551, ZNF557, ZNF585A, ZNF587, ZNF594, ZNF658, ZNF718, ZNF738, ZNF770, ZNF772, ZNF776, ZNF780A, ZNF780B, ZRANB2

Down-regulated or lower (250):
A2M, A4GNT, ABCA1, ACP5, AL928654.7, ALOX15B, ANKRD35, ANLN, APOC1, APOC4-APOC2, APOE, AREG, ARHGEF28, ASTL, ATOH8, BAMBI, BCAR1, BHLHE40, BICD1P1, C17orf107, C1QA, C1QB, C1QC, C8B, CACNB3,
CAVIN3, CCL13, CCL17, CCL18, CCL2, CCL22, CCL3, CCL4, CCL7, CCL8, CD163, CD177, CD5L, CD63, CD80, CD9, CDC25C, CES1, CFAP91, CHST11, CIB1, COXFA4L3, CREM, CSF1, CSRNP1,
CTD-3214H19.16, CTSB, CTSD, CXCL11, CXCL9, CYP27A1, DCSTAMP, DDIT3, DDIT4, DDX3X, DKK2, DLG5, DNAJC1, DNASE2B, DUSP1, DUSP10, DUSP2, ECM1, EIF1, EMP1, ENTREP1, EPDR1, ETV5, FHAD1, FN1,
FOLR1, FOS, FOSB, FOSL2, FPR3, GABARAPL1, GADD45B, GADD45G, GFPT2, GNG12, GPC4, GPNMB, GPR34, H1-3, H1-4, H2AC19, H2AC20, H2AX, H4C2, HASPIN, HBA1, HBA2, HBB, HBEGF, HLA-DQB2,
HSPA2, HSPA5, HTRA1, ID1, ID2, IDI1, IER2, IER5L, IL10, IL1R1, IL4I1, INHBA, ITGAE, ITGB5, JMJD6, JOSD1, JUN, JUNB, JUND, KCNJ5, KCP, KLF6, KLK10, KPNA2, KRT79,
KRT8, LAD1, LGALS3, LGMN, LILRB5, LPL, MAOA, MAP1LC3A, MARCO, MCEMP1, ME1, MLF1, MMP12, MMP14, MMP2, MMP7, MMP9, MRC1, MSR1, MTFP1, MYH14, MYO6, MYO7A, NCS1, NEU1,
NFKBIA, NIBAN1, NPM1P37, NR4A2, NR4A3, NRP2, OLFML2B, OLR1, OSM, OSR2, OXCT2, PFKFB3, PHLDA1, PKD2L1, PLA2G7, PLAU, PLK2, PLTP, PLXND1, PMAIP1, PPP1R15A, PRDM1, PRDX3P1, PRSS12, PTCH2,
PTPRU, PVALB, PXDC1, QTMAN, RARRES1, RBKS, RBP1, RBP4, RGS1, RNASE1, RP11-12A2.1, RP11-211G3.2, RP11-295K3.1, RP11-779O18.2, RP3-354N19.3, SAMSN1, SBDS, SCD, SDC3, SDS, SERPINA9, SERPINB2, SERTAD1, SFTPC, SGK1,
SIGLEC1, SLC1A7, SLC20A1, SLC28A3, SLC2A3, SLC7A5, SLCO2B1, SMAD7, SNAI1, SOCS3, SPATA12, SPATA18, SPATA20, SPP1, STAB1, TACSTD2, TDO2, TFRC, TGFB2, TGM2, TM4SF19, TMC5, TMEM255A, TMEM37, TMIGD3,
TNF, TNFAIP3, TNFAIP6, TNFSF12-TNFSF13, TNFSF9, TOB1, TP53INP2, TPRG1, TRA2B, TREM2, TUBB2A, TUBB2BP1, TUBB4B, TULP2, UBC, UBD, UBE2S, ULBP2, UNC5B, VSIG4, WLS, WNT5B, XXBAC-BPG116M5.17, YPEL5, ZFP36
